Desmethylclozapine
Homo sapiens, Enrichr library LINCS L1000 Chem Pert Consensus Sigs

Set type: genes differentially expressed after treatment with a drug or compound
Resource: https://maayanlab.cloud/sigcom-lincs/#/Download

Up-regulated or higher (242):
AACS, ABCA3, ABCA5, ABCB6, ACAT2, ACSL3, ADD3, ADGRG2, ADIPOQ, AEBP1, AKR1C2, AMDHD2, ANGPT1, ANK2, ANXA4, APOD, AQP3, ARHGAP12, ARL4A, ASNS, ASS1, ATRAID, BST2, C1R, C1S,
C2CD5, CALML3, CALML5, CCN5, CCNG1, CD99, CDKN2C, CEP57, CETN2, CFD, CHAC1, CHN1, CHRDL1, CLEC3B, CLGN, CNIH4, CNPY3, COCH, COL17A1, COL1A2, COL6A3, COL9A2, COL9A3, COMMD3, CRELD2,
CRIP1, CRISP3, CRYBG1, CSRP2, CST1, CST4, CTSK, CTSV, CXCL14, CYB5R2, CYP51A1, DBI, DCN, DDIT3, DDIT4, DEPP1, DHCR24, DHCR7, DKK1, DPYSL2, DPYSL3, DSG1, EBP, ELOVL4, ELOVL6,
EMP2, EPCAM, ERAP2, ERG28, FABP7, FADS1, FADS2, FAM117A, FAM50A, FAR2, FASN, FAXDC2, FBLN1, FDFT1, FDPS, FMOD, FOLR1, FRZB, FZD5, G6PD, GAL, GALNT6, GAS6, GCHFR, GMPR,
GNAS, GNG11, GPC3, GPX3, GSE1, GTF3A, GULP1, HDDC2, HILPDA, HMGCR, HMGCS1, HOXB7, HOXC6, HPGD, HSD17B7, IDH1, IDI1, IFI27, IFITM1, IGF2BP3, IGFBP5, IGFBP6, IKZF1, IL13RA2, IMPA2,
INSIG1, ITPR3, JCHAIN, KLK11, KRT1, KRT14, L1CAM, LAMA2, LDLR, LEF1, LGALSL, LGR4, LIPA, LOX, LPIN1, LPL, LSS, LTBP1, MAGEA1, MAOB, MAPK13, MDK, MEIS1, MFAP4, MID1IP1,
MMP1, MORC4, MSMO1, MXI1, MYH11, NEFM, NINL, NMU, NQO2, NRCAM, NRN1, NSDHL, NUPR1, OAT, ODAM, OLFML3, OPTN, PANK3, PCK1, PCOLCE, PCOLCE2, PDE3B, PDGFRL, PDZD2, PEG10,
PERP, PGD, PGGHG, PIR, PKP1, PLAAT3, PLCB1, PLIN1, PNRC1, POLR2I, PPP3CA, PRDX4, PRELP, PRSS21, PRSS8, QPRT, RAB29, RCAN2, ROBO1, S100A10, S100A7, S100A8, SC5D, SCD, SCML1,
SCML2, SCN3A, SERPINF1, SFN, SGCE, SKAP2, SLC2A6, SLPI, SLURP1, SPINK5, SQLE, SREBF2, SSR4, STAR, STK39, STXBP2, SULT1A1, TECR, TENT5A, TFPI, TGFBR3, TIA1, TM7SF2, TMEM135, TMEM97,
TMT1A, TMX4, TOX, TPSAB1, TPSB2, TRIM2, TSC22D1, TSPAN8, VAT1, VPS13C, WASHC4, WDR45, WFDC1, WLS, XK, ZMYND8, ZNF586

Down-regulated or lower (245):
PDE8B, HSD17B6, ZBTB1, DDX21, CCNB1, IGFBP4, PLAUR, TGFBI, HBEGF, JMJD1C, OLIG2, MS4A1, ABCB1, PTP4A1, MICALL1, ADCY1, SGK1, RNF167, ELOA, TSC22D2, GRB2, VCAN, RAPGEF2, EREG, KCNJ15,
NAMPT, C1QBP, ENC1, TREM1, SDC2, BTG3, NOP2, GPR183, NCAN, NPAS2, PDLIM5, RUVBL2, GPX1, SPRR3, PLAU, FLNC, PROM1, WWC2, SLC25A11, STK17A, PPBP, TPM4, TNFRSF12A, MAP3K8, NUP58,
BID, PXMP2, THBD, EVI2A, AHR, DNAJB4, CXCL8, HS3ST1, COPS7A, FAM3C, CHD4, XYLT1, FOSB, TFPI2, NUTF2, SRC, CYP2A6, GTPBP4, SUCLG2, SH2B2, TNFAIP3, GPRC5A, ANPEP, FAM131A, CCND2,
UBE2D1, ZBTB43, CYTIP, EGR2, PTS, CSGALNACT2, IFRD2, FASTKD5, PTPRD, TGFB2, MCOLN1, LY86, PABPC4, SACS, FBXO11, EPB41L1, HMGCS2, CPB1, MT1F, AQP9, UGT2B15, PEA15, JAG1, MUC2, GC,
ARHGDIB, DTX4, SFPQ, AGPAT5, C5AR1, LAPTM5, FPR3, PID1, SLC1A1, CXCL6, KRT13, SAMD4A, SERPINB9, PER1, WT1, UGT2B17, ADO, DMPK, CA2, GCLM, RAB20, HNRNPL, ANXA10, BASP1, AGRN,
CCL4, STX1A, TTYH1, GUCY1B1, EHD4, NFAT5, MCL1, CXCL2, ESR1, TXNDC9, SNAPC1, COL4A2, KCNN3, EFNB3, PLAT, CD86, CYP2C8, MRPS2, EFHD2, PHACTR1, CD320, TMEM123, PHLPP1, PPP2R5E, MET,
PAK1, IER5, CCN1, RTN2, SORBS2, EFNB2, MMP10, PTPRN2, SIK1, GLIPR1, PHLDA1, DHRS9, AQP4, PLAC8, TIMM17A, FSCN1, HSPA13, ZYX, MBOAT7, AKAP7, SAT1, PLK2, CLDN1, NAT1, ELK3,
NR4A2, AMOTL2, DSE, PDP1, LPXN, IPO13, MSN, ATP6V1D, IFI6, PDE4A, P4HTM, CAST, RGCC, SALL1, GBP1, RAB13, SCG5, HOMER3, LRRC59, PDE4B, KCTD5, ZBTB38, THBS1, KRT7, GNA15,
ETV5, AP1G1, SLC39A6, NFE2L2, EGR1, GADD45B, CP, MTERF3, BCHE, CD93, MT1E, ACTN1, TMEM14A, KLHL18, CXCL1, KLF10, CD44, EIF5A, BIN1, GRIA2, CASP2, EIF2S1, EPN2, NOLC1, SRGN,
UPK1B, MCUB, PLCE1, PFKFB3, DUSP2, RRP12, FOSL2, JMJD6, TRIM28, MYO1B, CDH2, DUSP5, MYRF, AREG, STIMATE, NBN, SERPINE1, BRD2, ZNF331, KRT17
